Organism: Mus musculus
Source: Enrichr library Disease Perturbations from GEO
Set type: genes differentially expressed in disease samples or models against controls
Resource: http://www.ncbi.nlm.nih.gov/geo/

Up-regulated or higher (200):
5430402E10Rik, Acta2, Actb, Actg1, Actn4, Aldh1a1, Apod, Aqp1, Arln, Atp6v0e, Atp6v1c2, AU040972, AW112010, B2m, BC094435, Bpifa1, Bpifb3, Bpifb9b, C1qa, Capns1, Cbr2, Ccl28, Ccn1, Cd74, Cd9,
Cdhr4, Cebpd, Cfap126, Chchd2, Chil3, Chmp4b, Clec2d, Clu, Cox4i1, Cox6a1, Crip1, Crisp1, Ctss, Cxcl10, Cxcl17, Cyp2f2, Drc12, Dusp1, Dynlrb2, Egr1, Elf3, Epas1, Erbb3, F2r, F3,
Fetub, Fos, Foxa1, Fth1, Ftl1, Fxyd3, Gadd45g, Gapdh, Gbp2, Gbp3, Glul, Gm10335, Gm14743, Gm16374, Gm16409, Gm4076, Gm6619, Gng5, Gp2, Gpi1, Gpx2, Gpx4, Gpx6, Gsto1, H2-Aa,
H2-Eb1, H2-K1, H2-L, H2-Q7, H2-T23, H2bc13, Id2, Ier3, Ifi47, Ifitm1, Ifitm2, Ifitm3, Igfbp4, Igtp, Iigp1, Inmt, Irf1, Irf7, Irgm1, Isg15, Itm2b, Klk1, Krt15, Krt18, Lap3,
Lcn11, Lcn2, Lcn3, Lcn4, Lgals3, Lgals3bp, LOC100048552, LOC100503055, LOC100504949, Lrg1, Ltf, Ly6a, Ly6e, Lypd2, Lyz1, Lyz2, Mapk3, Mgst1, Mt1, Mup4, Ndufv3, Neat1, Ngp, Nr4a1, Nrbp2,
Nupr1, Oas1a, Oasl2, Obp1a, Obp2a, Pglyrp1, Pigr, Plac8, Plin2, Pltp, Pnliprp1, Ppp1ca, Ppp4c, Prdx6, Prom1, Psmb10, Psmb9, Psme1, Psme2, Rab15, Rabac1, Reg3g, Rnh1, Rpl10, Rpl13a,
Rpl17-ps10, Rpl18a, Rpl23a, Rpl26, Rpl28, Rpl36, Rpl36a, Rpl41, Rplp1, Rps14, Rps16-ps2, Rps18-ps6, Rps2, Rps27, Rps27rt, Rps28, Rps29, Rps5, Rps6-ps4, S100a11, S100a8, S100a9, Selenow, Serpina3n, Serpinb11,
Serping1, Sftpd, Shisa5, Spint2, Srgn, Srsf5, Tacc2, Tapbp, Tgm2, Tgtp1, Tmbim1, Tmem176a, Tmem176b, Tmem212, Tmem50a, Tmsb10, Tsc22d1, Tst, Tuba1b, Ubb-ps, Uba52, Usp18, Vps28, Wfdc18, Wfdc2

Down-regulated or lower (400):
1110059G02Rik, 2310065H11Rik, 3110073H01Rik, Aass, Acp5, Agr2, Agt, Aldh1l2, Aldh6a1, Ap1m2, Ap3s1, Aqp5, Arf1, Arf4, Arl1, Asns, Atf4, Atp1b1, Atp2a3, Atp5f1b, Atp5f1c, Atp5mc1, Atp5mc3, Atp5mf, Atp5mj,
Atp5pb, AY036118, Azin1, BC031181, BC048546, Bccip, Bglap2, Bhlha15, Cabs1, Calm1, Calm2, Calml3, Calr, Canx, Carnmt1, Cct2, Cct5, Cd164, Cd24a, Cdk5rap3, Cdo1, Ces1d, Chchd1, Chchd10, Chmp2a,
Chpt1, Clptm1l, Cnbp, Cnih1, Cog6, Col1a1, Col1a2, Commd3, Copb2, Cope, Copz1, Copz2, Coq10b, Cox5a, Cox7a2, Cpeb4, Creb3l1, Creld2, Crip2, Csde1, Cst3, Scp2, Ctsk, Cyp2a5, Cyp2b10,
Ddit4, Ddx3x, Ddx5, Derl3, Dhx15, Dmbt1, Dmp1, Dnajb11, Dnajc3, Dstn, Dynlrb1, Dynlt3, Edem3, Eef1a1, Eef1b2, Egf, Eif1, Eif3f, Eif3j1, Eif4a1, Eif4g2, Eif5, Eif5a, Ell2, Ero1a,
Etfb, Etnk1, Fbl, Filip1l, G0s2, Galnt7, Gars1, Gde1, Gdi2, Gjb2, Cycs, Gm10221, Gm10269, Gm11847, Gm12481, Gm13363, Gm13430, GM19420, Gm19579, Gm3150, Gm5805, Gm6402, Gm6756, Gm8203, Gmppb,
Gng10, Golph3, Gpx1, Gstm2, Gtf2e2, H1f0, H2ac18, H2az1, H2bc4, H3c15, H3f3b, H3f5, Hba-a1, Hbb-b1, Herpud1, Higd2a, Hint1, Hnrnpa3, Hnrnpab, Hnrnpk, Hpf1, Hsp90aa1, Hsp90b1, Hspa5, Hspd1,
Dap, Ibsp, Ier3ip1, Ifi27, Ifrd1, Ift20, Igha, Irak1, Iscu, Ivns1abp, Jpt2, Jtb, Jund, Kcnk1, Kcnn4, Kdelr3, Klf9, Kpna2, Krt23, Lamtor5, Lman1, LOC100044627, LOC100503721, Lratd2, Lrrc26,
Lrrc58, Magt1, Man1c1, Manf, Mcfd2, Mdh1, Mettl9, Mfsd6, Mgp, Mia2, Mien1, Morf4l2, Mrps16, Pip, Mtfr1, Mtmr10, Mup5, Naa38, Nars1, Nbr1, Ndfip1, Ndufa1, Ndufa13, Ndufa3, Ndufa9,
Ndufb11, Ndufb5, Ndufb6, Ndufs5, Ndufs6, Nedd8, Nedd9, Nfil3, Nfix, Nfkbia, Ngly1, Nme1, Nme2, Noct, Nr4a2, Nucb2, Nudt4, Oaz1, Oaz1-ps, Odam, Odc1, Oxct1, P4hb, Pabpc1, Palmd,
Pcna, Pcnp, Pdha1, Pdia6, Pebp1, Perp, Phgdh, Phlda1, Phyh, Pi4k2b, Pim3, Pkdcc, Plet1, Plpp1, Plpp5, Pomgnt1, Pomp, Ppia, Ppib, Ppp1cb, Ppp1r3c, Ppp2ca, Psat1, Psma7, Psmb7,
Ptma, Ptp4a1, Pycr1, RAB1, Rab2a, Rab5a, Ran, Rasef, Rcn1, Rdx, Rexo2, Rheb, Rhoq, Rnf7, Romo1, Rpl10a, Rpl11, Rpl14, Rpl14-ps1, Rpl17, Rpl21, Rpl22l1, Rpl24, Rpl27, Rpl3,
Rpl32, Rpl35a, Rpl36al, Rpl38, Rpl39-ps1, Rpl6, Rpl7, Rpl7a, Rpl8, Rpl9, Rplp0, Rplp2, Rpn1, Rpn2, Rps12, Rps13, Rps15, Rps19, Rps20, Rps23, Rps24, Rps26, Rps27a, Rps27l, Rps3a1,
Rps4x, Rps9, Rrbp1, Rrs1, Sar1a, Sar1b, Saraf, Scgb1b2, Scgb1b27, Scgb2b27, Sdf2l1, Sec11c, Sec23b, Sec61a1, Sec61b, Sec61g, Sel1l, Selenof, Selenok, Selenos, Serf2, Serp1, Spp1, Sh3bgrl, Slc12a2,
Slc25a16, Slc25a5, Slc33a1, Slc35b1, Slc39a11, Slc39a7, Slc7a1, Slc7a5, Smim14, Smr3a, Snrpe, Snx17, Snx2, Sparc, Spata24, Spcs1, Spcs2, Spcs3, Sptssa, Srp54a, Srp68, Srp9, Srpra, Ssr3, Ssr4,
Suclg1, Surf4, Sva, Sval2, Syngr2, Taldo1, Tceal9, Tcim, Tcn2, Tcp1, Tent5a, Tex15, Timm17b, Timm23, Tle5, Tm9sf3, Tmbim6, Tmco1, Tmed10, Tmed2, Tmed3, Tmem147, Tmem208, Tmigd1, Tmx1,
Tomm20, Tomm6, Tpd52l1, Tram1, Tspan12, Tspan13, Tvp23b, Txndc5, Ubc, Ufc1, Ufsp2, Uqcrb, Uqcrfs1, Uqcrh, Vcp, Vmp1, Vti1b, Wfdc12, Ybx3, Yipf4, Ywhae, Ywhaq, Ywhaz, Zbtb11, Zbtb18

Set: Streptococcal tonsillitis C0275804 mouse GSE11494 sample 263
Study: GSE11494
